Organism: Homo sapiens
Source: Harmonizome dataset Carcinogenome Chemical Perturbation Carcinogenicity Signatures
Set type: small molecule perturbation
Association: gene-small molecule perturbation associations by differential expression of gene following small molecule perturbation
Measurement: gene expression by L1000 assay

Increased expression (32):
- ABCC5 (ATP binding cassette subfamily C member 5)
- INPP4B (inositol polyphosphate-4-phosphatase type II B)
- NUDT9 (nudix hydrolase 9)
- CHN1 (chimerin 1)
- SMARCD2 (SWI/SNF related BAF chromatin remodeling complex subunit D2)
- MPC2 (mitochondrial pyruvate carrier 2)
- MSRA (methionine sulfoxide reductase A)
- MLLT11 (MLLT11 transcription factor 7 cofactor)
- CBR3 (carbonyl reductase 3)
- RPP38 (ribonuclease P/MRP subunit p38)
- CXCR4 (C-X-C motif chemokine receptor 4)
- PPARG (peroxisome proliferator activated receptor gamma)
- ATP11B (ATPase phospholipid transporting 11B (putative))
- RAB21 (RAB21, member RAS oncogene family)
- MELK (maternal embryonic leucine zipper kinase)
- LOC122526780 (uncharacterized LOC122526780)
- AMDHD2 (amidohydrolase domain containing 2)
- GSTZ1 (glutathione S-transferase zeta 1)
- LCN2 (lipocalin 2)
- CHMP6 (charged multivesicular body protein 6)
- TLR4 (toll like receptor 4)
- KDM5A (lysine demethylase 5A)
- STXBP2 (syntaxin binding protein 2)
- NFATC4 (nuclear factor of activated T cells 4)
- KIF5C (kinesin family member 5C)
- PEX11A (peroxisomal biogenesis factor 11 alpha)
- EVL (Enah/Vasp-like)
- GPER1 (G protein-coupled estrogen receptor 1)
- FZD7 (frizzled class receptor 7)
- ADO (2-aminoethanethiol dioxygenase)
- HBQ1 (hemoglobin subunit theta 1)
- CYCS (cytochrome c, somatic)

Decreased expression (21):
SLC35F2, MRPS2, OXA1L, TRIB3, CCDC86, DNAJA3, ITFG1, EIF5, THAP11, LDHD, CNDP2, NUP93, ST6GALNAC2, TM9SF3, CASP7, GOLT1B, MAP4K4, FGFR4, SPAG4, AURKB, TLE1

Set: CRCGN012_HEPG2_24H:I10
(3s,16r,17s)-17-acetyl-3-hydroxy-10,13-dimethyl-2,3,4,7,8,9,10,11,12,13,14,15,16,17-tetradecahydro-1h-cyclopenta[a]phenanthrene-16-carbonitrile 2.64 um perturbation at 24 h in HEPG2 (Carcinogenome)
